Organism: Homo sapiens
Source: Harmonizome dataset LINCS L1000 CMAP Signatures of Differentially Expressed Genes for Small Molecules
Set type: small molecule perturbation
Association: gene-small molecule associations by differential expression of gene following small molecule perturbation
Measurement: gene expression by L1000 assay

Increased expression (41):
1060P11.3, ANXA3, BMI1, C2CD2, CCN2, CD58, CEACAM6, CHRDL1, COL4A5, CSGALNACT1, CXCL1, DUSP6, ELK3, FAM171A1, ICAM2, IER3, ITGA6, KRT19, LAMC2, LAPTM4B, LGALS1, MT1E, NFIB, NQO1, ODC1,
PDLIM4, PIP4K2A, PLAT, PRAME, PROCR, RPS5, SATB1, SERPINA3, SOX4, SRPX, STOM, TGFBR3, TM4SF1, TNFRSF10B, TNIK, TOMM34

Decreased expression (55):
- ADA2 (adenosine deaminase 2)
- ALDH1A1 (aldehyde dehydrogenase 1 family member A1)
- AQP9 (aquaporin 9)
- ASS1 (argininosuccinate synthase 1)
- BCL6 (BCL6 transcription repressor)
- BEX1 (brain expressed X-linked 1)
- BPHL (biphenyl hydrolase like)
- CA2 (carbonic anhydrase 2)
- CADM1 (cell adhesion molecule 1)
- CBS (cystathionine beta-synthase)
- CDH1 (cadherin 1)
- CITED2 (Cbp/p300 interacting transactivator with ED-rich tail 2)
- COL1A2 (collagen type I alpha 2 chain)
- COL3A1 (collagen type III alpha 1 chain)
- COL5A2 (collagen type V alpha 2 chain)
- CXCL9 (C-X-C motif chemokine ligand 9)
- CYP51A1 (cytochrome P450 family 51 subfamily A member 1)
- DCN (decorin)
- EGR2 (early growth response 2)
- ENPP2 (ectonucleotide pyrophosphatase/phosphodiesterase 2)
- EPHX1 (epoxide hydrolase 1)
- F13A1 (coagulation factor XIII A chain)
- GLUL (glutamate-ammonia ligase)
- GRB14 (growth factor receptor bound protein 14)
- GSE1 (Gse1 coiled-coil protein)
- GSTA1 (glutathione S-transferase alpha 1)
- HMGCS1 (3-hydroxy-3-methylglutaryl-CoA synthase 1)
- HMGCS2 (3-hydroxy-3-methylglutaryl-CoA synthase 2)
- IGL (immunoglobulin lambda locus)
- IL1R1 (interleukin 1 receptor type 1)
- MAFB (MAF bZIP transcription factor B)
- MARCHF6 (membrane associated ring-CH-type finger 6)
- MME (membrane metalloendopeptidase)
- MMP2 (matrix metallopeptidase 2)
- MSH6 (mutS homolog 6)
- NIT1 (nitrilase 1)
- NQO2 (N-ribosyldihydronicotinamide:quinone dehydrogenase 2)
- PAPSS2 (3'-phosphoadenosine 5'-phosphosulfate synthase 2)
- PLPP3 (phospholipid phosphatase 3)
- RARRES1 (retinoic acid receptor responder 1)
- SCD (stearoyl-CoA desaturase)
- SCGB2A2 (secretoglobin family 2A member 2)
- SERPINA1 (serpin family A member 1)
- SLC2A3 (solute carrier family 2 member 3)
- SORBS2 (sorbin and SH3 domain containing 2)
- SRD5A1 (steroid 5 alpha-reductase 1)
- SULF1 (sulfatase 1)
- TENT4A (terminal nucleotidyltransferase 4A)
- TFAP2A (transcription factor AP-2 alpha)
- TM9SF3 (transmembrane 9 superfamily member 3)
- TMEM176A (transmembrane protein 176A)
- TMEM176B (transmembrane protein 176B)
- TUBB2B (tubulin beta 2B class IIb)
- VDAC1 (voltage dependent anion channel 1)
- WDR7 (WD repeat domain 7)

Gene set: BRD-K68191783_ALW-II-38-3_HEPG2_24_h_0.04_um
